CPC004 HCC515 24H-ranitidine hydrochloride-10.0
Homo sapiens, Enrichr library LINCS L1000 Chem Pert

Set type: genes differentially expressed after treatment with a drug or compound
Resource: https://clue.io/

Up-regulated or higher (104):
- ABCB6 (ATP binding cassette subfamily B member 6 (LAN blood group))
- ABHD6 (abhydrolase domain containing 6, acylglycerol lipase)
- ADAP1 (ArfGAP with dual PH domains 1)
- ADRA1A (adrenoceptor alpha 1A)
- ALOX5AP (arachidonate 5-lipoxygenase activating protein)
- AMELY (amelogenin Y-linked)
- AP2S1 (adaptor related protein complex 2 subunit sigma 1)
- APMAP (adipocyte plasma membrane associated protein)
- ARHGAP19 (Rho GTPase activating protein 19)
- ARHGAP22 (Rho GTPase activating protein 22)
- ARSD (arylsulfatase D)
- ATP2B3 (ATPase plasma membrane Ca2+ transporting 3)
- ATP6V0A1 (ATPase H+ transporting V0 subunit a1)
- BAG3 (BAG cochaperone 3)
- BCL7C (BAF chromatin remodeling complex subunit BCL7C)
- BTF3P11 (basic transcription factor 3 pseudogene 11)
- C1QA (complement C1q A chain)
- C1QB (complement C1q B chain)
- C2CD5 (C2 calcium dependent domain containing 5)
- CCDC30 (coiled-coil domain containing 30)
- CCKAR (cholecystokinin A receptor)
- CCND2 (cyclin D2)
- CD163 (CD163 molecule)
- CD80 (CD80 molecule)
- CDC14A (cell division cycle 14A)
- CDC14B (cell division cycle 14B)
- CEP104 (centrosomal protein 104)
- CEP76 (centrosomal protein 76)
- COPS7B (COP9 signalosome subunit 7B)
- CPD (carboxypeptidase D)
- CPSF4 (cleavage and polyadenylation specific factor 4)
- CRBN (cereblon)
- CXCR4 (C-X-C motif chemokine receptor 4)
- DECR2 (2,4-dienoyl-CoA reductase 2)
- DLD (dihydrolipoamide dehydrogenase)
- DNMT1 (DNA methyltransferase 1)
- DYSF (dysferlin)
- ECPAS (Ecm29 proteasome adaptor and scaffold)
- ENPP1 (ectonucleotide pyrophosphatase/phosphodiesterase 1)
- EPS8L1 (EPS8 signaling adaptor L1)
- EZH2 (enhancer of zeste 2 polycomb repressive complex 2 subunit)
- GABPB1 (GA binding protein transcription factor subunit beta 1)
- GMFB (glia maturation factor beta)
- GNAI1 (G protein subunit alpha i1)
- GNAI3 (G protein subunit alpha i3)
- HLA-DRA (major histocompatibility complex, class II, DR alpha)
- HSPA13 (heat shock protein family A (Hsp70) member 13)
- IDH3A (isocitrate dehydrogenase (NAD(+)) 3 catalytic subunit alpha)
- IFT122 (intraflagellar transport 122)
- IGF1R (insulin like growth factor 1 receptor)
- IGFALS (insulin like growth factor binding protein acid labile subunit)
- IGHM (immunoglobulin heavy constant mu)
- IL16 (interleukin 16)
- IMPG1 (interphotoreceptor matrix proteoglycan 1)
- INTS9 (integrator complex subunit 9)
- IQGAP1 (IQ motif containing GTPase activating protein 1)
- ITCH (itchy E3 ubiquitin protein ligase)
- ITGA2 (integrin subunit alpha 2)
- ITGA4 (integrin subunit alpha 4)
- ITGB1BP1 (integrin subunit beta 1 binding protein 1)
- ITPR1 (inositol 1,4,5-trisphosphate receptor type 1)
- KAZN (kazrin, periplakin interacting protein)
- KBTBD2 (kelch repeat and BTB domain containing 2)
- KCNMA1 (potassium calcium-activated channel subfamily M alpha 1)
- KDM3A (lysine demethylase 3A)
- KLHL35 (kelch like family member 35)
- MAN2B1 (mannosidase alpha class 2B member 1)
- MEAK7 (MTOR associated protein MEAK7)
- MOG (myelin oligodendrocyte glycoprotein)
- MYCBP2 (MYC binding protein 2)
- MYO1F (myosin IF)
- NCKAP1 (NCK associated protein 1)
- NCR1 (natural cytotoxicity triggering receptor 1)
- NEU2 (neuraminidase 2)
- NPR1 (natriuretic peptide receptor 1)
- NPR2 (natriuretic peptide receptor 2)
- NPRL3 (NPR3 like, GATOR1 complex subunit)
- NSDHL (NAD(P) dependent 3-beta-hydroxysteroid dehydrogenase NSDHL)
- OR10J1 (olfactory receptor family 10 subfamily J member 1)
- ORC1 (origin recognition complex subunit 1)
- OSBPL7 (oxysterol binding protein like 7)
- OSM (oncostatin M)
- P2RY13 (purinergic receptor P2Y13)
- P2RY2 (purinergic receptor P2Y2)
- PAX4 (paired box 4)
- PCBD1 (pterin-4 alpha-carbinolamine dehydratase 1)
- PGAM1 (phosphoglycerate mutase 1)
- PHKA1 (phosphorylase kinase regulatory subunit alpha 1)
- PLCE1 (phospholipase C epsilon 1)
- PNP (purine nucleoside phosphorylase)
- POLR2I (RNA polymerase II subunit I)
- PRPF18 (pre-mRNA processing factor 18)
- RB1 (RB transcriptional corepressor 1)
- SNX11 (sorting nexin 11)
- SOS2 (SOS Ras/Rho guanine nucleotide exchange factor 2)
- STUM (stum, mechanosensory transduction mediator homolog)
- TBC1D1 (TBC1 domain family member 1)
- TCTN1 (tectonic family member 1)
- TXNRD1 (thioredoxin reductase 1)
- YME1L1 (YME1 like 1 ATPase)
- ZKSCAN4 (zinc finger with KRAB and SCAN domains 4)
- ZNF329 (zinc finger protein 329)
- ZWILCH (zwilch kinetochore protein)
- ZWINT (ZW10 interacting kinetochore protein)

Down-regulated or lower (43):
- ACO2 (aconitase 2)
- AKR1C1 (aldo-keto reductase family 1 member C1)
- AP3S2 (adaptor related protein complex 3 subunit sigma 2)
- ARFRP1 (ARF related protein 1)
- ARL3 (ARF like GTPase 3)
- ARL4C (ARF like GTPase 4C)
- ASAP3 (ArfGAP with SH3 domain, ankyrin repeat and PH domain 3)
- ATP6V1E1 (ATPase H+ transporting V1 subunit E1)
- ATXN7L1 (ataxin 7 like 1)
- BABAM2 (BRISC and BRCA1 A complex member 2)
- BBX (BBX high mobility group box domain containing)
- BCAT1 (branched chain amino acid transaminase 1)
- BCKDK (branched chain keto acid dehydrogenase kinase)
- CACNA1I (calcium voltage-gated channel subunit alpha1 I)
- CAPRIN2 (caprin family member 2)
- CASP1 (caspase 1)
- CASP10 (caspase 10)
- CD7 (CD7 molecule)
- CDC14A (cell division cycle 14A)
- CPSF1 (cleavage and polyadenylation specific factor 1)
- CREBBP (CREB binding lysine acetyltransferase)
- CTNND1 (catenin delta 1)
- DDX49 (DEAD-box helicase 49)
- DICER1 (dicer 1, ribonuclease III)
- DMP1 (dentin matrix acidic phosphoprotein 1)
- DNAAF2 (dynein axonemal assembly factor 2)
- DOP1A (DOP1 leucine zipper like protein A)
- DPYD (dihydropyrimidine dehydrogenase)
- EHD1 (EH domain containing 1)
- EIF1AX (eukaryotic translation initiation factor 1A X-linked)
- ESRP2 (epithelial splicing regulatory protein 2)
- FNDC4 (fibronectin type III domain containing 4)
- GGA1 (golgi associated, gamma adaptin ear containing, ARF binding protein 1)
- GOLGB1 (golgin B1)
- HCN2 (hyperpolarization activated cyclic nucleotide gated potassium and sodium channel 2)
- ICAM1 (intercellular adhesion molecule 1)
- OXA1L (OXA1L mitochondrial inner membrane insertase)
- RETREG2 (reticulophagy regulator family member 2)
- RRN3 (RNA polymerase I transcription factor RRN3)
- SOX4 (SRY-box transcription factor 4)
- TMEM267 (transmembrane protein 267)
- TNFRSF4 (TNF receptor superfamily member 4)
- ZNF862 (zinc finger protein 862)
